Organism: Mus musculus
Source: Enrichr library RNAseq Automatic GEO Signatures Mouse
Set type: genes differentially expressed between conditions of a GEO RNA-seq study

Up-regulated or higher (250):
3110021N24RIK, Dcc, Abl2, Ccr9, Adra2b, Afg3l1, Aggf1, Agps, Amer2, Ankrd26, Ap5z1, Aqp9, Arhgap21, Ash1l, Atad5, Atmin, B4galt4, Bcl9l, Bloc1s3, Btbd9, Cacnb2, Cand2, Card6, Ccl27b, Cd209c,
Cd44, Cdan1, Cdc73, Cdh3, Cdk14, Cemip, Cenpl, Cep295, Commd5, Crybg2, Csad, Cul4b, D830030K20Rik, Daglb, Dclre1a, Ddx21, Cit, Dhx8, Dlgap2, Dnajb12, Dnajb4, Dnttip1, Dop1a, Dusp1, Eef1akmt2,
Efnb1, Endou, Entpd1, Etv3, Exoc4, Ezh2, Fam120c, Fam24a, Fancm, Fem1al, Fstl1, Fstl4, Fuca2, Gata3, Gba1, Gigyf1, GM10040, Gm13302, Gm14735, Gm14776, Gm14862, Gm18829, GM20699, Gm3512, Gm4204,
Gm5403, Gm6142, Gm6480, Gm9776, Gm9881, Gm9978, Gmfb, Golga4, Gpbp1l1, Gprc5c, Haus7, Havcr2, Herc1, Hip1r, Hmgcr, Hook2, Hpgds, Hyal3, I830077J02Rik, Ier5l, Ift122, Ikzf4, Il1rap, Il4, Ilf2,
Irf9, Itih5, Jade2, Kcnc3, Kcnk6, Kcnn3, Kif1a, Kif9, Klhl15, Kmt2a, Lenep, Lin9, Lmf2, Lrif1, Ltb, Luc7l, Mageb16-ps1, Magi3, Mansc4, Map3k12, Mark2, Pcm1, Mccc1, Mecr, Med12l,
Med13l, Metap1d, Mettl16, Mlh3, Mmachc, Moxd1, Mpg, Mpped2, Mrps27, Ms4a6c, Mterf4, Mtrex, N4bp3, Nlk, Noc2l, Nos1, Nova2, Npepl1, Pak5, Pcdh7, Pcdhga3, Pcnx1, Pcsk5, Pdpk1, Peli2,
Phactr2, Phf8, Pibf1, Pigb, Pip4p1, Plekhh2, Plxnc1, Ppp2r3d, Ppp4r3b, Prag1, Prdm8, Prmt1, Prpf31, Prr15l, Prr36, Prrc2c, Pwwp3a, Rab23, Rad52, Rnf149, Rnf20, RP23-281F13.1, Rpl27rt, Rrbp1, Rufy2,
Rxfp1, S100pbp, Sec11a, Sec14l2, Sec22b, Sema3g, Sema4c, Serpina10, Serpine1, Sh2d1a, Sh2d5, Slc13a4, Slc16a6, Slc26a2, Slc2a4rg-ps, Slc36a1, Slc37a2, Slc39a6, Slc43a3, Slc4a1ap, Slc4a3, Slc4a4, Slc7a6, Slco3a1, Smad1,
Smarca4, Smc1a, Smpd3, Smtnl2, Snx20, Snx33, Srr, St8sia4, Stk24, Sumf1, Supt7l, Sympk, Syne1, Syt10, Syt7, Szt2, Taf1b, Tbl3, Tdrkh, Tgoln1, Thap6, Thg1l, Tigd4, Tk1, Tln2,
Tmc4, Tmem120b, Tpbg, Tro, Trpc5, Txnrd3, Uri1, Usp2, Usp34, Vill, Vps37b, Wdr33, Wnt4, Ybey, Ylpm1, Zbtb37, Zc3h14, Zfp114, Zfp263, Zfp300, Zfp322a, Zfp369, Zfp599, Zfp771, Zfp780b

Down-regulated or lower (250):
Actb, Adprh, AK157302, Ak5, Arf3, Arl1, Arl2bp, Arl8a, Armcx1, Asic2, Atosb, Atp5f1d, Atp5if1, Atp5me, Atp5mf, Atp5mg, Atp5mj, Atp5mk, Atp5pd, Atp5pf, B3gat3, Bcl2l2, Bex3, Bmpr1b, Bok,
Brsk2, Ca2, Calm3, Camkv, Ccdc122, Ccdc32, Ccng1, Cdc42, Chchd2, Chmp3, Chst11, Clta, Cnih2, Cnot2, Commd6, Copb2, Cops4, Cops7a, Cox20, Cox6a1, Cox7a2l, Cox7c, Cox8a, Cpe, Cst3,
Daxx, Dis3l2, Dnajc15, Dock11, Dtwd1, Dynll2, Edf1, Eef1a1, Eefsec, Egr4, Eid2, Eif3h, Emc6, Fau, Fbxl16, Fcrl2, Fgf13, Fkbp1a, Fkbp2, Fth1, Gabarapl1, Galnt18, Gar1, Gjc3, Gm10177,
Gm28438, Gm29216, Gm6741, Gm9806, Golga7, Got1, Gpx4, Grcc10, Guk1, H2bc4, Hdac11, Hmgn1, Hmgn3, Homer3, Hsbp1, Hspa8, Hspbap1, Idnk, Kcnab2, Ldha, Ldhb, Lhpp, Lratd1, Lrrc10b, Ly6h,
Lztr1, Mal2, Manbal, Mcts1, Mcts2, Med8, Med9, Morf4l2, Mpnd, Mpped1, Mrfap1, Mrpl20, Mrpl42, Mrpl50, Mrps2, mt-Atp6, mt-Co2, mt-Co3, mt-Cytb, mt-Nd4, Mt3, Mthfd1l, Myom1, Naa50, Naca,
Nap1l1, Ndufa1, Ndufa13, Ndufb9, Ndufc2, Ndufs5, Ndufs6, Necab2, Neurod6, Nhsl1, Nrn1, Nrsn1, Nudt21, Nudt3, Oaz1, P4hb, Pank1, Pars2, Pcnx4, Pcp2, Pebp1, Peds1, Pgp, Phyh, Pigp,
Pkia, Plppr3, Ppia, Ppme1, Ppp1r3d, Prdx5, Mbp, Psd3, Psma1, Psmc5, Puf60, Rab1a, Ralgds, Rap1gds1, Rasal1, Rb1, Rbmxl1, Rcc2, Cck, Rnf26, Rnf5, Rpl18, Rpl19, Rpl26, Rpl3,
Rpl30, Rpl32, Rpl34, Rpl35rt, Rpl36, Rpl36al, Rpl36a, Rpl38, Rpl41, Rpl8, Rps10, Rps12-ps3, Rps15, Rps17, Rps18, Rps21, Rps26, Rps27a, Rps29, Rps3a1, Rps6, Rps8, Rundc3a, Rwdd1, Sarnp, Schip1,
Sdhd, Sh3bgrl3, Slc25a5, Slc39a11, Slc7a8, Smdt1, Snca, Sod1, Spast, Spats2l, Spg21, Spin1, Spink8, Sptlc1, Sptssa, Ssbp4, Sst, Stard3nl, Stum, Szrd1, Taf4b, Tfam, Timm8b, Tiprl, Tmcc2,
Tmem121, Tmem126a, Tmem128, Tmem179, Tmsb4x, Tomm40l, Trir, Tuba1a, Tuba1b, Tusc2, Ubb, Ube2a, Ube2h, Uchl1, Uqcr10, Uqcr11, Uqcrb, Uqcrh, Wnt7b, Yeats4, Ywhah, Zfp212, Zfp931, Zmym1

Gene list: Cfim25 Aberrant Polyadenylation Learning GSE142681 1
Study: GSE142681
